Organism: Homo sapiens
Source: Enrichr library LINCS L1000 Chem Pert
Set type: genes differentially expressed after treatment with a drug or compound
Resource: https://clue.io/

Up-regulated or higher (63):
- HES1 (hes family bHLH transcription factor 1)
- WASHC3 (WASH complex subunit 3)
- ABR (ABR activator of RhoGEF and GTPase)
- MAP4K5 (mitogen-activated protein kinase kinase kinase kinase 5)
- IFI44L (interferon induced protein 44 like)
- ALDOC (aldolase, fructose-bisphosphate C)
- REEP4 (receptor accessory protein 4)
- MIF (macrophage migration inhibitory factor)
- HSP90B1 (heat shock protein 90 beta family member 1)
- SOX11 (SRY-box transcription factor 11)
- CCKAR (cholecystokinin A receptor)
- BCL6 (BCL6 transcription repressor)
- LCP2 (lymphocyte cytosolic protein 2)
- COPS8 (COP9 signalosome subunit 8)
- LOC100508797
- ENPP1 (ectonucleotide pyrophosphatase/phosphodiesterase 1)
- BOP1 (BOP1 ribosomal biogenesis factor)
- BSPRY (B-box and SPRY domain containing)
- CREB1 (cAMP responsive element binding protein 1)
- RAB4A (RAB4A, member RAS oncogene family)
- NPEPL1 (aminopeptidase like 1)
- CASP2 (caspase 2)
- ATP5MJ (ATP synthase membrane subunit j)
- APMAP (adipocyte plasma membrane associated protein)
- PTK2B (protein tyrosine kinase 2 beta)
- HNRNPL (heterogeneous nuclear ribonucleoprotein L)
- FLAD1 (flavin adenine dinucleotide synthetase 1)
- GPR85 (G protein-coupled receptor 85)
- TMEM80 (transmembrane protein 80)
- RAB11FIP2 (RAB11 family interacting protein 2)
- RREB1 (ras responsive element binding protein 1)
- RETREG2 (reticulophagy regulator family member 2)
- TMX1 (thioredoxin related transmembrane protein 1)
- LIMCH1 (LIM and calponin homology domains 1)
- DOCK6 (dedicator of cytokinesis 6)
- PCK2 (phosphoenolpyruvate carboxykinase 2, mitochondrial)
- CDC14B (cell division cycle 14B)
- BAZ2A (bromodomain adjacent to zinc finger domain 2A)
- TBC1D31 (TBC1 domain family member 31)
- MYC (MYC proto-oncogene, bHLH transcription factor)
- CRBN (cereblon)
- CD163 (CD163 molecule)
- HLA-DRA (major histocompatibility complex, class II, DR alpha)
- ARHGAP33 (Rho GTPase activating protein 33)
- NREP (neuronal regeneration related protein)
- BDH2 (3-hydroxybutyrate dehydrogenase 2)
- TAPBPL (TAP binding protein like)
- DENR (density regulated re-initiation and release factor)
- KCND3 (potassium voltage-gated channel subfamily D member 3)
- AK2 (adenylate kinase 2)
- PTPRC (protein tyrosine phosphatase receptor type C)
- PDCD6 (programmed cell death 6)
- CDC45 (cell division cycle 45)
- HBB (hemoglobin subunit beta)
- TMEM230 (transmembrane protein 230)
- CLOCK (clock circadian regulator)
- CACNB2 (calcium voltage-gated channel auxiliary subunit beta 2)
- DICER1 (dicer 1, ribonuclease III)
- AKAP8L (A-kinase anchoring protein 8 like)
- IL13RA1 (interleukin 13 receptor subunit alpha 1)
- RPA1 (replication protein A1)
- CLN5 (CLN5 lysosomal BMP synthase)
- FN1 (fibronectin 1)

Down-regulated or lower (52):
PTPRK EIF5 AICDA PPP1R17 ATRX GET1 KRT31 TMEM97 LGI1 CSGALNACT2 MVB12B GCFC2 GTF3C5 HTR3A TLCD3A PPP6R1 PTPN6 MOG NNT FKBP4 ZZEF1 DOP1A ASMTL CD44 EGFR
ACOT7 GLP1R BLMH BHLHE40 AP3S2 CAPN1 CD7 ZNF83 RTN3 VAV3 JPT2 DMTF1 ABHD2 MTERF3 ZSCAN16 DNAAF2 MCOLN1 PMAIP1 ERBB3 GNAT1 JADE2 CEP164 ZYX ZNF862 ZNF821
HBP1 BRD4

Gene set: CPC006 EFO27 6H-chaetocin-0.08
